CPC006 A375 6H-nifedipine-10.0
Homo sapiens, Enrichr library LINCS L1000 Chem Pert

Set type: genes differentially expressed after treatment with a drug or compound
Resource: https://clue.io/

Up-regulated or higher (11):
- CDKN2D (cyclin dependent kinase inhibitor 2D)
- C2CD5 (C2 calcium dependent domain containing 5)
- AKT1 (AKT serine/threonine kinase 1)
- AMACR (alpha-methylacyl-CoA racemase)
- DYNC2LI1 (dynein cytoplasmic 2 light intermediate chain 1)
- GYS1 (glycogen synthase 1)
- ADH5 (alcohol dehydrogenase 5 (class III), chi polypeptide)
- CEP97 (centrosomal protein 97)
- ERLIN1 (ER lipid raft associated 1)
- ASRGL1 (asparaginase and isoaspartyl peptidase 1)
- CAV2 (caveolin 2)

Down-regulated or lower (8):
- PLEKHH3 (pleckstrin homology, MyTH4 and FERM domain containing H3)
- WASF3 (WASP family member 3)
- ALDOA (aldolase, fructose-bisphosphate A)
- ACO2 (aconitase 2)
- ESRRA (estrogen related receptor alpha)
- RAB11FIP2 (RAB11 family interacting protein 2)
- CCNB1 (cyclin B1)
- HSPH1 (heat shock protein family H (Hsp110) member 1)
